Gene set: MAT2B
Organism: Homo sapiens
Source: Harmonizome dataset CM4AI KOLF21J CRISPRi Gene Perturbation Atlas
Set type: gene perturbation
Association: gene-gene perturbation associations by differential expression of gene A following perturbation of gene B
Measurement: gene expression by RNA-seq
methionine adenosyltransferase II, beta. The protein encoded by this gene belongs to the methionine adenosyltransferase (MAT) family. MAT catalyzes the biosynthesis of S-adenosylmethionine from methionine and ATP. This protein is the regulatory beta subunit of MAT. Alternative splicing results in multiple transcript variants encoding different isoforms. [provided by RefSeq, Nov 2012] (NCBI Entrez Gene Database, 27430)

Increased expression (268):
ABCC9, TNFSF15, CYP4A11, SKOR1, SKOR2, AADACL2, AADACL3, HBA1, KCNJ9, SIGLEC9, PBOV1, GPR26, HES3, MBLAC1, PRODH2, LY86, TSHB, SRMS, TNFRSF13B, SLC6A7, NPAP1, IYD, IZUMO3, CD1C, DNASE1L2,
PCDHB6, ALPK2, PECAM1, TDRD9, OIT3, OR6J1, SGCA, KRTAP4-1, CYP4B1, SOST, NR2F2, NR2F1, CD34, TSSK1B, ABRA, SPACA5, CHRNB2, GSTT2, MS4A14, MS4A18, ARRDC5, ZNF324B, TTLL8, MAGED4, DLL4,
NPIPA8, LBX2, ATOH1, UBE2NL, ZNF648, TMPRSS11A, LINC02268, CLDN14, ACER1, DNAAF1, FOXN4, ABCC11, ADRB1, FCMR, SPATA25, ARL14EPL, GATA3, KL, DPY19L2, LTB4R2, ROPN1L, CTXND1, RHEX, TRIM75, TEX13D,
UBE2L5, SEPTIN12, GARIN4, KLF18, ODAPH, DUSP29, PLAAT4, SDR16C5, BEST3, GDF7, CLDN9, SVEP1, OR1R1, CD300LD, RS1, ERAS, RAET1E, TAS2R5, MS4A6E, HNF4A, PIGR, TNFRSF19, AMBN, VSX2, GPR85,
PNPLA1, LRRC71, UTS2, RASAL3, BHLHA9, TLR8, S1PR4, LRIT3, UROC1, OR51B5, CFHR4, ZNF679, TFAP2A, CHRNA2, DAW1, HSD17B13, FATE1, TAGAP, KCNS2, NT5C1A, SYNGR4, TP53AIP1, RFPL4A, ZNF474, ACOXL,
SMYD1, ALDH3A1, MOS, KCNC2, KRT12, ESAM, MBOAT4, BTNL2, BTNL8, AGAP2, IFITM5, VWA3B, SLCO2B1, TBX1, ZCCHC12, SAMD5, LRRC15, P2RX2, KLK3, TAAR1, IL36R, SCNN1B, AQP6, HHATL, CLRN1,
TBC1D10C, CALHM1, TMEM207, ITGB2, CLEC4D, CHRNA6, PRSS57, SLITRK2, SCN3A, LMX1A, FUT6, HHIPL2, WNT2, DRC7, CLCA4, TRPM5, GJC2, CCDC166, C10orf90, GREM1, SLC36A2, ANXA1, MMP12, SLC36A3, ITGAD,
DDI1, DDX4, MEIS1, LY6G6D, POU4F1, POU4F3, PRR15L, PHGR1, CALML5, MYADML2, NKX6-2, SERPINB3, ESPNL, EPO, PAGE2B, POU3F2, DAND5, MAEL, ENTREP1, AZIN2, RANBP6, TMX2, SCN3B, OVGP1, DCAF6,
B3GALT1, PHACTR2, MGARP, GOLGA4, RHBDD1, SNX6, NTS, JAM2, B4GAT1, POLH, DYNLT3, GTF2IRD1, ESRP2, SUGCT, ANGPTL8, GCC2, IFIT2, COL21A1, NPFFR2, EP400, RASAL2, SLC22A7, C5, NR3C2, MTSS2,
RAB26, GBX2, FAM209B, AQP3, MUSTN1, ARFGAP1, TDRP, TBC1D32, WAPL, GRIN2B, CYTH3, PRDM1, AIG1, PGCKA1, MAGI1, PRKAR2A, MRPL30, LAD1, KIF4A, CASP10, PABPC1L, CCDC77, VPS37A, WASL, C14orf39,
RC3H2, TMEM65, SNX10, SPTBN1, ZNF699, TRA2B, LCA5L, TRIM39, SEMA5A, EPM2A, RHOQ, LZTR1, MTAP, RTCA, TMEM185B, PLA2G4C, RAB8B, GTF2F1

Decreased expression (142):
BLNK, SAMD15, KLHL33, NR4A3, GET4, GAD2, CDH10, AZGP1, CBX8, HUS1B, IRF7, IRF8, POTEJ, RERGL, FZD1, PDCL2, TGM1, PADI1, AMBP, IGFBP7, GGN, LOC105378220, LRRC66, NTN5, IL40,
INCA1, RGS8, CD300A, C8orf34, RNF227, CLEC19A, UGT1A8, RBM24, CDK20, CELF6, HGD, TDRD6, PTGER2, SPEF1, LY96, SRSF10, ENO4, ARPC2, C21orf91, CCDC92B, HBS1L, PRSS53, DACT3, CSDE1, LIN7A,
PAK3, MIPEP, NADK, PLXNA4, ZNF583, CMTM3, ZNF385A, XPC, PLEC, GYG1, PMM1, SHOC2, TPM3, NSRP1, MAT2B, DAD1, ARL2BP, ZNF511, PKD1L3, CEND1, KLK14, SUMF2, DKC1, JTB, MPP2,
AMPD3, PXYLP1, TNNI1, TMEM35B, PCSK1N, MAGOH, CRYBG2, SLC6A3, NACAD, RASA4B, PWWP2A, MRPS34, ZNF92, HNRNPH3, LEF1, TMEM278, GREM2, SERTM1, GABRG1, ZIC5, SCRG1, DYNC1LI2, HMOX2, DDRGK1, LARP4,
CHRM3, ZBTB39, NAV1, ALG8, TACR3, SERTAD2, GIGYF1, AMIGO2, SF1, EBPL, FBXO28, TLN1, GTPBP10, ZNF608, ZNF454, LRRC58, GAS2L1, GDPD1, ANKIB1, RCN2, RNF11, UBL7, CIBAR1, NR2C2, HINT1,
MOGAT1, PPP6R3, TMEM116, PCDHGB6, BBLN, LCMT2, CDK16, ACTR8, SLC41A3, CRAT, CYB5A, ACTR1B, PPIA, IQSEC1, RARG, PGP, CFLAR
